# Tirabrutinib (hydrochloride)_A549

Organism: Homo sapiens
Source: Harmonizome dataset Tahoe Therapeutics Tahoe 100M Perturbation Atlas
Set type: drug perturbation
Association: gene-drug perturbation associations by differential expression of gene following drug perturbation
Measurement: gene expression by RNA-seq

Tirabrutinib (hydrochloride) perturbation in A549 cell line (Tahoe Therapeutics)

Increased expression (100):
AKAP12, EEF2, HSP90AB1, SERPINE1, FTH1, TNIP1, NDRG1, BHLHE40, PABPC1, SPTBN1, FTL, SPAG9, ANXA2, PLEC, KRT18, TRIO, SOD2, USP3, FLNB, MYH9, GOLGA4, ERO1A, AHNAK, ANXA1, PPP1R15A,
HSPD1, IGFBP3, PGK1, FMNL2, YWHAZ, CRIM1, TM4SF1, HELZ, BNIP3L, ALDH1A1, KCTD9, KDM3A, PKM, NUP58, PTK2, NPM1, STC1, FLNA, HNRNPU, WDR43, EZR, RPS4X, MYOF, NAV2, TKT,
RND3, UBA2, FAM107B, NAP1L1, TPM4, POTEF, ADAM9, ASPH, ADM, KLF6, ATP1B1, UBC, PFKFB3, MAP1B, WAC, DDIT4, GPRC5A, MT1X, FOS, IQGAP1, SFTPA2, MSN, DSTN, PRRC2C, GNPDA1,
RTN4, EIF1, CALU, LDHA, TXNRD1, RBPJ, MT2A, HSPA9, CANX, MACF1, AKAP13, GRB10, FBL, PFN1, IPO7, ITGB1, CA12, EIF3A, NEDD4, TAF1D, WDR45B, RSL1D1, PPP2R2A, EGLN1, ARL5B

Decreased expression (100):
MDM2, NRIP1, PDE4D, CYP24A1, PDE10A, RIGI, STAT1, TFPI, OSMR, VCL, SP100, RPL35A, RPLP1, WWOX, DDX60L, EIF2AK2, PARP14, ERN1, KIAA1217, NCOA7, PMP22, RNF213, TDRD7, RAD51B, ETV6,
ETNK1, RPL38, INTS6, TRIM25, NRP1, NPAS2, IMMP2L, CMIP, ZC3HAV1, RPS24, PNPT1, WWTR1, UBASH3B, TPT1, TAS2R14, PLSCR1, PRKCE, SP3, DOCK5, BTBD10, SPIDR, IFI6, TGM2, MYO9A, NPC1,
IFIH1, XPC, RPL28, GPRIN3, RPS29, MAP4K4, PAPPA, TMTC2, BCAS3, TMSB10, GRAMD1B, TLE4, STAT2, NSRP1, RPL34, ISG15, SEC22A, PDE8A, ZC3H12C, RBBP6, RPL30, PCNX4, ITGB5, GLIS3, HGSNAT,
STAT3, WDPCP, PITPNC1, RBMS1, TRIM56, MACROD2, ZFAND6, KYNU, OASL, APPBP2, P3H2, MX1, HIF1A, PPM1D, NECTIN2, RARB, SLC41A2, N4BP1, EPC1, RBMS3, VPS13B, ZBTB20, ATG7, GRAMD1A, SLC25A51
